# SN-38

Organism: Homo sapiens
Source: Enrichr library LINCS L1000 Chem Pert Consensus Sigs
Set type: genes differentially expressed after treatment with a drug or compound
Resource: https://maayanlab.cloud/sigcom-lincs/#/Download

Up-regulated or higher (244):
ABCF3, ACTA2, ADO, AEN, AFG2B, AHNAK2, AKIRIN1, ANXA4, AP1S2, APOL2, ATF3, ATF5, ATP5PF, AURKAIP1, BAMBI, BAX, BCL2L1, BCL3, BEX4, BHLHE40, BHLHE41, BLCAP, BTG2, BTG3, CADM1,
CASP8, CCDC92, CCL8, CCNE1, CCP110, CDKN1A, CES2, CHAC1, CHCHD7, CHERP, CLEC2B, CLP1, CLU, COPS8, COX5A, CST3, CSTA, CXADR, CXCL10, CXCL14, CYCS, CYP1B1, DDB2, DDRGK1, DNAJB2,
DSP, DTL, DUSP14, DYRK3, EGR2, ELP5, EMC6, EMC7, EPHA2, FABP4, FABP5, FAS, FASTKD5, FBXL12, FDXR, FEN1, FGFR3, FOSB, FOSL1, FUCA1, FXYD3, G0S2, GAA, GADD45A, GADD45B,
GCH1, GDF15, GPX1, GSDME, GSPT2, GSS, GSTM3, GSTP1, GTF2B, HERC5, HLA-A, HLA-B, HLA-C, HLA-DQA1, HLA-F, ID1, IER2, IER3, IER5, IFI27, IFI35, IFI6, IFIT5, IFT25, IL1RN,
IMP3, IMPA1, INPP1, IP6K2, IRF1, IRF9, ISCU, ISG15, JAG1, JUNB, KLF10, KLF4, KRT10, KRT13, KRT14, KRT16, KRT17, KRT5, KRT6A, KRT6B, LAGE3, LAMP3, LCMT2, LGALS3BP, LIG1,
LIMK2, MAF, MAFB, MARCKSL1, MCL1, MDM2, MICALL1, MIS12, MOAP1, MRM2, MRPL34, MSMB, MXRA5, MYRF, NAT1, NDUFB1, NFKBIA, NINJ1, NKX3-1, NRBF2, P4HTM, PCNA, PERP, PHLDA3, PI3,
PIDD1, PKP1, PLK2, PLK3, PLXNB2, PMAIP1, PNMA1, PNP, POLE3, POLR2L, POMGNT1, PPIF, PPM1D, PPP1R3C, PRR7, PSMB8, PTGER4, QDPR, RAB5IF, RALGDS, RAMP1, RANBP6, RBCK1, REG1A, RELB,
RETSAT, RGS2, RPS27L, RRS1, RTP4, S100A2, S100A8, SAC3D1, SCAND1, SCG2, SCPEP1, SDC4, SEPHS2, SERPINB5, SESN1, SF3B4, SFN, SGK1, SIK1, SLC25A4, SLC30A1, SLC31A2, SLC61A1, SLC6A8, SMG8,
SNAI2, SOCS1, SOX9, SPATA20, SPRR1A, TAP1, TAX1BP3, TIGAR, TIMM22, TIMM8B, TKTL1, TM2D3, TM7SF2, TNFRSF10B, TNFSF9, TOB1, TOR3A, TP53, TP53I3, TP63, TPSAB1, TPSB2, TRIAP1, TRIM22, TRIM29,
TUFT1, TXLNA, TYMS, UQCR11, VAMP1, VCPKMT, VDR, XPC, YRDC, YTHDF1, ZDHHC11, ZMAT3, ZNF12, ZNF14, ZNF185, ZNF211, ZNF264, ZNF45, ZNF593

Down-regulated or lower (248):
CEMIP, TM4SF1, CCNB2, IMPA2, CUX1, XYLT1, TMEM135, TOP2B, IGF2BP3, LDB2, NCOA3, AGO2, MYCBP2, ZEB1, DIAPH2, DOCK4, NNMT, ARFGEF1, MAN2A1, ABCC4, VRK2, ZMIZ1, LPP, UBR5, RBMX,
PTX3, HMGB2, UGP2, CDKN3, KIF15, WWTR1, SLC7A11, IGFBP1, KLF6, NCALD, MELK, FAM114A1, PCSK1, SMARCC1, RHOBTB3, MNAT1, CEP170, GAB2, AKAP12, PBK, CREB3L2, BUB1, GPC3, HSPA8, CAV2,
MDFIC, CP, AMMECR1, NCOR1, PIP4K2A, GSPT1, DST, MAP4K4, GPSM2, LAMA4, SLC1A1, EPS8, AGAP1, STAG1, ROCK1, TPM4, ANKRD27, FAR2, PAPOLA, NDNF, CCNB1, PLCB4, S100P, PHACTR2, TIMP3,
UBE2C, DNAJB6, TULP4, DLGAP5, GLIPR1, ADAM9, PSD3, ECT2, KIF11, MKI67, SLIT2, CHD9, DPYD, HMOX1, STK3, ASCC3, CDK14, COG5, NOTCH2NLA, MBNL2, CCNA2, AURKA, FGF13, PYCR1, TCF12,
CDC20, SMURF2, SLC25A13, ARHGAP12, ALCAM, LIMS1, KPNA2, PXDN, MEIS2, FNDC3B, HSPD1, TOX3, TPX2, TOP2A, NQO1, SMC4, KLHL23, GDI2, ELOVL6, GALNT7, MET, KIF4A, SYT1, LARP1, RAP2A,
LBR, CNN3, PRC1, YES1, IGF2BP2, PDS5A, PRKCA, TFPI, MGLL, MACF1, CDCA3, HSPA1A, CEP55, NCAPG, PTTG1, ECPAS, UPF2, CBLB, TCF4, TBL1XR1, CDK19, PIMREG, JMJD6, MYO10, KIF14,
PTPN12, NRP1, SERPINA3, VPS13B, YWHAZ, ZHX2, LMNB1, ADCY9, PLOD2, AUTS2, RASA1, FNDC3A, PPARG, USP24, MAP3K5, NES, UGDH, NR2F2, PLCB1, EXT1, ATF6, TBL1X, DAB2, ANKRD28, SPC25,
DDX10, FASN, CASK, DNAJC12, ITGA6, ASPM, ATP9A, KIF18A, FXR1, WNT5A, RAP1GDS1, SEC63, BIRC5, HAS2, MTREX, KPNA3, SPAG9, AK4, PLIN2, GRB10, CENPF, ZMYND8, NAV2, SEC24D, PPP1R12A,
PSME4, CIT, DCAF6, FERMT2, NF1, EFEMP1, ME1, ROCK2, PROM1, TRIM24, COBLL1, CENPE, ITGA4, LPAR1, PSRC1, PAPSS2, ACSL4, MYO1D, KIF20A, KIF23, RAPGEF5, EPB41L2, HNRNPA2B1, ZNF277, DEPDC1,
MBNL1, MMP1, STC1, ADK, FABP1, TAX1BP1, INPP4B, PTK2, PLK1, INSIG1, SEC14L1, TTK, RBPMS, TNC, NDC80, FOXJ3, HMMR, PDGFRA, ADGRF5, TXNRD1, NEK2, TRAF5, TPP2
